Organism: Homo sapiens
Source: Enrichr library LINCS L1000 Chem Pert
Set type: genes differentially expressed after treatment with a drug or compound
Resource: https://clue.io/

Up-regulated or higher (112):
UGT8 CCNF ARHGAP28 RPA1 DICER1 ANKRA2 DNAH3 ARL4C ARIH1 CPA2 ITGB1BP1 ITGB4 MAP3K4 APMAP CCDC25 CEP85 PTBP2 BIN3 CYP3A43 KAT7 RASA1 PRY COCH VCAM1 GRIP2
EMG1 DRD1 PRDM4 ISG20 ITSN2 COPS8 GLO1 DBH PATJ APOE CLDN15 RREB1 JAG2 MAU2 KRIT1 GCG NEU2 MIA2 PROS1 REEP4 LIMCH1 NAXD ATP6V1D NPEPL1 PHKB
NPHS1 ALDH7A1 ATAD2 GAR1 CLEC4A NRG1 HERC6 NR4A2 NRIP3 AKR1C2 NFIB CYP51A1 SLC22A17 ENSA ARL4D IDH3A CCL18 EHD1 BEX4 CA12 ANK2 DSG2 AOC3 APIP BMP15
CTSS IGHM POU3F2 SLC25A5 COL4A3 PTMA DMWD PKLR C6orf62 CLU C14orf93 CPNE6 SSBP2 MLEC DECR2 RETREG2 COL18A1 LGR5 DST CRISP1 PLA2G15 CEP68 KHDRBS3 COPS7B CCR1
APBA1 FBXO9 C10orf95 BNIP3 CHRDL1 EP400 CDC14B CCNA1 RELB H4C4 CD163 NUBP2

Down-regulated or lower (67):
ABHD2, ACTR2, ACVR1, ADM, ALX3, ARHGAP25, ARID5B, ASGR1, ATP2C1, ATRX, B3GALT1, BHLHE40, BMP4, CASP10, CD84, CDC123, CDC14A, CGGBP1, CISD1, CNN3, CSPG5, CTRL, CUL9, DMAC2L, DUSP1,
EIF1AX, EIF4A1, ELAC1, ELAVL1, ENOPH1, ERAP1, FAM149B1, FOXD3, FZD1, GABRR2, GAPDH, HAX1, HEATR1, HFE, HIPK2, IARS2, IPPK, JMJD6, KCNK5, LOC1720, LYRM1, MAPKAPK2, MYL9, NTRK2, NUSAP1,
OXA1L, PCLAF, PCM1, PLA2G2E, RFX5, RPA3, SH3BP5, STK38, TCERG1, TMEM258, USP14, ZNF148, ZNF783, ZNF79, ZNHIT2, ZNHIT6, ZSWIM1

Gene list: CPC006 HCC15 6H-hdac6 inhibitor isox-10.0
